Organism: Homo sapiens
Source: Enrichr library LINCS L1000 Chem Pert
Set type: genes differentially expressed after treatment with a drug or compound
Resource: https://clue.io/

Up-regulated or higher (43):
ADH5, CEP76, APOE, COCH, C5, AASS, RFX5, APC, TLCD3A, CARHSP1, CEP97, H2AX, IKBKE, PVRIG, GRN, DOK4, FLJ42627, CD8A, AMZ2, CDHR1, RAP1GAP, HADHA, TMEM258, DAP, DSCR4,
CASKIN2, EPHX2, VAV3, PTK2B, HOXA11, DICER1, CBLB, PSMC6, HADHB, DHRS2, HSD17B11, ERLIN1, ARHGAP35, AHNAK, APC2, CCDC186, ADCY2, SLC1A4

Down-regulated or lower (29):
CHML, BHLHE40, NUS1P3, AKIRIN2-AS1, ATRAID, CYP39A1, AKR1A1, RECK, BCAR3, BMP7, DEFB1, IPO9, TBC1D1, SEC61A2, HTR5A, SNTB2, MAPKAPK2, PGM5, BAHCC1, IL16, PSORS1C2, ACAN, KLHDC8A, DDX3X, CCNC,
CDC42, ALG12, GABPB1, PGRMC1

Set: CPC005 PC3 6H-bmy 45778-10.0
